# CPC004 PC3 6H-teniposide-10.0

Organism: Homo sapiens
Source: Enrichr library LINCS L1000 Chem Pert
Set type: genes differentially expressed after treatment with a drug or compound
Resource: https://clue.io/

Up-regulated or higher (39):
- AIRIM (AFG2 interacting ribosome maturation factor)
- AKR1C3 (aldo-keto reductase family 1 member C3)
- ALDH18A1 (aldehyde dehydrogenase 18 family member A1)
- ALDH1L1 (aldehyde dehydrogenase 1 family member L1)
- AP2S1 (adaptor related protein complex 2 subunit sigma 1)
- APOE (apolipoprotein E)
- ARHGAP28 (Rho GTPase activating protein 28)
- ARID5B (AT-rich interaction domain 5B)
- ATP1A1 (ATPase Na+/K+ transporting subunit alpha 1)
- ATP2B3 (ATPase plasma membrane Ca2+ transporting 3)
- BNIP3L (BCL2 interacting protein 3 like)
- C6orf62 (chromosome 6 open reading frame 62)
- CCN2 (cellular communication network factor 2)
- CERS4 (ceramide synthase 4)
- DCAF11 (DDB1 and CUL4 associated factor 11)
- DHRS7 (dehydrogenase/reductase 7)
- EHD1 (EH domain containing 1)
- FNDC4 (fibronectin type III domain containing 4)
- GABBR2 (gamma-aminobutyric acid type B receptor subunit 2)
- IER3IP1 (immediate early response 3 interacting protein 1)
- ITGA6 (integrin subunit alpha 6)
- KCNJ12 (potassium inwardly rectifying channel subfamily J member 12)
- KDM4A (lysine demethylase 4A)
- KIF18B (kinesin family member 18B)
- KRT5 (keratin 5)
- MTERF4 (mitochondrial transcription termination factor 4)
- MYO1F (myosin IF)
- NOS3 (nitric oxide synthase 3)
- NPR2 (natriuretic peptide receptor 2)
- NRP2 (neuropilin 2)
- PHKB (phosphorylase kinase regulatory subunit beta)
- PKP3 (plakophilin 3)
- SLC27A3 (solute carrier family 27 member 3)
- SYK (spleen associated tyrosine kinase)
- TCF12 (transcription factor 12)
- TM9SF1 (transmembrane 9 superfamily member 1)
- TSKU (tsukushi, small leucine rich proteoglycan)
- UBE2C (ubiquitin conjugating enzyme E2 C)
- ZNF132 (zinc finger protein 132)

Down-regulated or lower (59):
- MYL9 (myosin light chain 9)
- CDKL5 (cyclin dependent kinase like 5)
- MAPKAPK2 (MAPK activated protein kinase 2)
- ZNF787 (zinc finger protein 787)
- CHRNG (cholinergic receptor nicotinic gamma subunit)
- LINC01565 (long independently transcribed non-coding RNA 1565)
- CTTN (cortactin)
- CHIC2 (cysteine rich hydrophobic domain 2)
- RUVBL1 (RuvB like AAA ATPase 1)
- COL5A1 (collagen type V alpha 1 chain)
- KRT8P12 (keratin 8 pseudogene 12)
- ZNF783 (zinc finger protein 783)
- ATP5MJ (ATP synthase membrane subunit j)
- ZC2HC1C (zinc finger C2HC-type containing 1C)
- COL19A1 (collagen type XIX alpha 1 chain)
- ADK (adenosine kinase)
- EIF4G1 (eukaryotic translation initiation factor 4 gamma 1)
- ABCC8 (ATP binding cassette subfamily C member 8)
- AOAH (acyloxyacyl hydrolase)
- NPR1 (natriuretic peptide receptor 1)
- EID1 (EP300 interacting inhibitor of differentiation 1)
- ILK (integrin linked kinase)
- AKIRIN2-AS1
- TFDP1 (transcription factor Dp-1)
- CAPRIN1 (cell cycle associated protein 1)
- HFE (homeostatic iron regulator)
- CNIH1 (cornichon family member 1)
- CAMK2B (calcium/calmodulin dependent protein kinase II beta)
- BHLHE40 (basic helix-loop-helix family member e40)
- BCL2L10 (BCL2 like 10)
- NPRL2 (NPR2 like, GATOR1 complex subunit)
- ABHD6 (abhydrolase domain containing 6, acylglycerol lipase)
- HROB (homologous recombination factor with OB-fold)
- CD84 (CD84 molecule)
- CAPNS1 (calpain small subunit 1)
- EPHA3 (EPH receptor A3)
- ZNF79 (zinc finger protein 79)
- AKR1A1 (aldo-keto reductase family 1 member A1)
- C2CD2 (C2 calcium dependent domain containing 2)
- ZNHIT6 (zinc finger HIT-type containing 6)
- NUS1P3 (NUS1 pseudogene 3)
- ZNHIT2 (zinc finger HIT-type containing 2)
- GPATCH3 (G-patch domain containing 3)
- EGFR (epidermal growth factor receptor)
- CCDC40 (coiled-coil domain 40 molecular ruler complex subunit)
- RECK (reversion inducing cysteine rich protein with kazal motifs)
- ZNHIT3 (zinc finger HIT-type containing 3)
- PSME2 (proteasome activator subunit 2)
- ADM (adrenomedullin)
- ASB1 (ankyrin repeat and SOCS box containing 1)
- CD47 (CD47 molecule)
- RPN1 (ribophorin I)
- NIPSNAP1 (nipsnap homolog 1)
- ALG12 (ALG12 alpha-1,6-mannosyltransferase)
- AMACR (alpha-methylacyl-CoA racemase)
- DAXX (death domain associated protein)
- FBLN1 (fibulin 1)
- DDX3X (DEAD-box helicase 3 X-linked)
- OXCT1 (3-oxoacid CoA-transferase 1)
